Organism: Homo sapiens
Source: Enrichr library LINCS L1000 Chem Pert
Set type: genes differentially expressed after treatment with a drug or compound
Resource: https://clue.io/

Up-regulated or higher (47):
- LTA (lymphotoxin alpha)
- LMO4 (LIM domain only 4)
- BATF (basic leucine zipper ATF-like transcription factor)
- F13B (coagulation factor XIII B chain)
- TMEM258 (transmembrane protein 258)
- CRBN (cereblon)
- FN1 (fibronectin 1)
- ARHGDIA (Rho GDP dissociation inhibitor alpha)
- CEP85 (centrosomal protein 85)
- CLN3 (CLN3 lysosomal/endosomal transmembrane protein, battenin)
- AAGAB (alpha and gamma adaptin binding protein)
- ITPK1 (inositol-tetrakisphosphate 1-kinase)
- DEXI (Dexi homolog)
- BAZ2A (bromodomain adjacent to zinc finger domain 2A)
- B3GALT1 (beta-1,3-galactosyltransferase 1)
- ALDOB (aldolase, fructose-bisphosphate B)
- PDK3 (pyruvate dehydrogenase kinase 3)
- CCR3 (C-C motif chemokine receptor 3)
- CDHR1 (cadherin related family member 1)
- PKP3 (plakophilin 3)
- PTMA (prothymosin alpha)
- BAZ1B (bromodomain adjacent to zinc finger domain 1B)
- CCL25 (C-C motif chemokine ligand 25)
- NXT1 (nuclear transport factor 2 like export factor 1)
- EPN2 (epsin 2)
- CEP104 (centrosomal protein 104)
- PKLR (pyruvate kinase L/R)
- ABCA1 (ATP binding cassette subfamily A member 1)
- ARFRP1 (ARF related protein 1)
- PTK2B (protein tyrosine kinase 2 beta)
- RRP1B (ribosomal RNA processing 1B)
- IGHM (immunoglobulin heavy constant mu)
- ZNF329 (zinc finger protein 329)
- AMZ2 (archaelysin family metallopeptidase 2)
- DTL (denticleless E3 ubiquitin protein ligase adapter)
- ARHGAP28 (Rho GTPase activating protein 28)
- MACROH2A1 (macroH2A.1 histone)
- GBE1 (1,4-alpha-glucan branching enzyme 1)
- POLD4 (DNA polymerase delta 4, accessory subunit)
- GNA11 (G protein subunit alpha 11)
- ATP11B (ATPase phospholipid transporting 11B (putative))
- ERLIN1 (ER lipid raft associated 1)
- SOX11 (SRY-box transcription factor 11)
- LOXL1 (lysyl oxidase like 1)
- ZNF287 (zinc finger protein 287)
- PODNL1 (podocan like 1)
- SYNGR3 (synaptogyrin 3)

Down-regulated or lower (42):
NPM1 ISYNA1 ITCH ASPM HTR2C HTR3A IGFBP1 NRG1 ITSN2 AAK1 SKIC2 ARHGEF17 IGFBP2 NTRK2 CACNA1I PDE4A AKAP13 LHFPL6 NPR1 ATOSB SHTN1 AKR1C1 ISL1 BBIP1 TMEM161A
PHC1 HFE EIF4B CHCHD7 ATF4 FAM120A COPS8 DOCK9 HUNK HUS1 IL27RA CCNH DNTTIP2 ATP6V0E1 PDIA6 ATP6V0C PDE4DIP

Gene set: CPC018 MCF7 6H-bay 11-7821-10.0
